Set: CPC006 A673 6H-vorinostat-10.0
Species: Homo sapiens
Database: Enrichr library LINCS L1000 Chem Pert
Set type: genes differentially expressed after treatment with a drug or compound
Resource: https://clue.io/

Up-regulated or higher (194):
ACAT2, ACKR4, ACOX1, ACTB, ADAMTS8, ADCYAP1, ADH5, AIRIM, ALAS1, ALDH7A1, AMBP, AMZ2, ANKRA2, APBA1, APEH, APOE, APOOL, ARFGAP1, ARHGAP28, ARIH1, ART1, ARTN, ASGR2, ATN1, ATP2B2,
AURKA, BAIAP2, BAP1, BAX, BBX, BCL6, BHMT2, BMP10, BMP15, BNIP3, BTBD7, C11orf71, C1orf35, C2orf68, C2orf72, C5, C6orf62, CA12, CACNA1D, CACNB2, CALCRL, CALD1, CAPN9, CARMIL1, CASP10,
CASQ2, CCDC144A, CCDC59, CCL18, CCL4, CCNA1, CCND2, CCR9, CD44, CD58, CD8B, CDK13, CDO1, CEACAM1, CEP97, CFAP298, CFH, CHCHD7, CIB2, CINP, CLASP2, CLCN4, CLDN15, CMA1, CMPK1,
CNOT8, CNTNAP2, COL18A1, COL1A1, COL6A3, COPS7B, COPS8, COPZ2, CPN2, CPNE3, CPNE6, CREG1, CRNN, CRYGA, CRYGC, CTNNA1, CYP51A1, DAG1, DCHS2, DDX42, DECR2, DEXI, DGKE, DHRS12, DLGAP2,
DMWD, DNASE1L3, DPM2, DR1, DRD1, DST, DYNLL1, DYRK1A, DYRK2, ECH1, EDA, EDEM3, EI24, EIF2D, ELP4, EPOR, ERVMER34-1, ESRRA, FAM117A, FAM149A, FAM174C, FBXO24, FEN1, FOXC2, FOXN1,
FRS2, GADD45A, GHR, GNAI2, GNAI3, GOLGA1, GORASP2, GRN, GRTP1, GTF2H3, HESX1, HFE, HLA-F-AS1, HLTF, HMBS, HMGXB4, HTR5A, IFI44L, IGHM, IKBKB, IL13RA1, IL17RC, ITGA10, ITPK1, JAK3,
KCNK10, KIF18B, KYAT3, LAMA3, LAP3, LHX1, LIMCH1, LINC00588, MAP3K4, MELK, MTERF3, MTF2, NEUROG3, NMT1, NSG2, ODR4, OLFML2B, OSGIN1, P4HA2, PLS1, PLXND1, PRCP, PRKCQ, PTK2B, PTPN21,
PTPN6, PTPRF, RAB3GAP2, SEPTIN6, STAT3, STUM, TADA3, TEDC2, TLL2, TRIM2, UTP14A, VWA7, WWC2, ZNF586, ZNF593, ZNF813, ZNF821, ZNF862, ZNF91

Down-regulated or lower (104):
- ACSL5 (acyl-CoA synthetase long chain family member 5)
- ACTR2 (actin related protein 2)
- ADRA2B (adrenoceptor alpha 2B)
- ADSL (adenylosuccinate lyase)
- AGER (advanced glycosylation end-product specific receptor)
- ALX3 (ALX homeobox 3)
- ARHGAP32 (Rho GTPase activating protein 32)
- ARHGAP33 (Rho GTPase activating protein 33)
- ARID5B (AT-rich interaction domain 5B)
- ARL4A (ARF like GTPase 4A)
- ASAH1 (N-acylsphingosine amidohydrolase 1)
- ATG12 (autophagy related 12)
- ATP6V0D1 (ATPase H+ transporting V0 subunit d1)
- ATP6V1D (ATPase H+ transporting V1 subunit D)
- BAHCC1 (BAH domain and coiled-coil containing 1)
- BFSP1 (beaded filament structural protein 1)
- BMP4 (bone morphogenetic protein 4)
- BPHL (biphenyl hydrolase like)
- C10orf88 (chromosome 10 open reading frame 88)
- CACNA1S (calcium voltage-gated channel subunit alpha1 S)
- CALY (calcyon neuron specific vesicular protein)
- CAMSAP2 (calmodulin regulated spectrin associated protein family member 2)
- CAND1 (cullin associated and neddylation dissociated 1)
- CARS2 (cysteinyl-tRNA synthetase 2, mitochondrial)
- CASP3 (caspase 3)
- CD55 (CD55 molecule (Cromer blood group))
- CDC23 (cell division cycle 23)
- CDH3 (cadherin 3)
- CDK5RAP3 (CDK5 regulatory subunit associated protein 3)
- CDV3 (CDV3 homolog)
- CHD3 (chromodomain helicase DNA binding protein 3)
- CISD1 (CDGSH iron sulfur domain 1)
- CLASRP (CLK4 associating serine/arginine rich protein)
- CLEC7A (C-type lectin domain containing 7A)
- CRHR2 (corticotropin releasing hormone receptor 2)
- CSPG5 (chondroitin sulfate proteoglycan 5)
- CTNND1 (catenin delta 1)
- CUL9 (cullin 9)
- CYFIP2 (cytoplasmic FMR1 interacting protein 2)
- CYP2A7P1 (cytochrome P450 family 2 subfamily A member 7 pseudogene 1)
- DAXX (death domain associated protein)
- DEFB1 (defensin beta 1)
- DMAC2L (distal membrane arm assembly component 2 like)
- DNAH17 (dynein axonemal heavy chain 17)
- DNAJC9 (DnaJ heat shock protein family (Hsp40) member C9)
- DSP (desmoplakin)
- DTNA (dystrobrevin alpha)
- DUX1 (double homeobox 1)
- DYRK1B (dual specificity tyrosine phosphorylation regulated kinase 1B)
- EFHD1 (EF-hand domain family member D1)
- EIF3M (eukaryotic translation initiation factor 3 subunit M)
- EIF5A (eukaryotic translation initiation factor 5A)
- ELAVL2 (ELAV like RNA binding protein 2)
- ELK4 (ETS transcription factor ELK4)
- EXOSC4 (exosome component 4)
- FBXO28 (F-box protein 28)
- FGA (fibrinogen alpha chain)
- FHL2 (four and a half LIM domains 2)
- GABRR2 (gamma-aminobutyric acid type A receptor subunit rho2)
- GPR137 (G protein-coupled receptor 137)
- GRIN1 (glutamate ionotropic receptor NMDA type subunit 1)
- GRM5 (glutamate metabotropic receptor 5)
- HAVCR1 (hepatitis A virus cellular receptor 1)
- HBB (hemoglobin subunit beta)
- HFE (homeostatic iron regulator)
- HMG20B (high mobility group 20B)
- HNRNPL (heterogeneous nuclear ribonucleoprotein L)
- HRC (histidine rich calcium binding protein)
- HRH3 (histamine receptor H3)
- HSPB1 (heat shock protein family B (small) member 1)
- IFNA14 (interferon alpha 14)
- IGF1R (insulin like growth factor 1 receptor)
- JMJD6 (jumonji domain containing 6, arginine demethylase and lysine hydroxylase)
- KCNA6 (potassium voltage-gated channel subfamily A member 6)
- KCND3 (potassium voltage-gated channel subfamily D member 3)
- KRTAP2-4 (keratin associated protein 2-4)
- LINC01565 (long independently transcribed non-coding RNA 1565)
- METRN (meteorin, glial cell differentiation regulator)
- METTL4 (methyltransferase 4, N6-adenosine)
- MPP3 (MAGUK p55 scaffold protein 3)
- NCK2 (NCK adaptor protein 2)
- NOC2L (NOC2 like nucleolar associated transcriptional repressor)
- NPAS2 (neuronal PAS domain protein 2)
- NPR2 (natriuretic peptide receptor 2)
- NRP2 (neuropilin 2)
- NUSAP1 (nucleolar and spindle associated protein 1)
- OXA1L (OXA1L mitochondrial inner membrane insertase)
- P3H2 (prolyl 3-hydroxylase 2)
- PPM1H (protein phosphatase, Mg2+/Mn2+ dependent 1H)
- PRR14L (proline rich 14 like)
- PTGDR (prostaglandin D2 receptor)
- PTPRF (protein tyrosine phosphatase receptor type F)
- REEP5 (receptor accessory protein 5)
- RFX5 (regulatory factor X5)
- RPAP1 (RNA polymerase II associated protein 1)
- SESN1 (sestrin 1)
- STXBP1 (syntaxin binding protein 1)
- TAF6 (TATA-box binding protein associated factor 6)
- TALDO1 (transaldolase 1)
- TANC2 (tetratricopeptide repeat, ankyrin repeat and coiled-coil containing 2)
- TBC1D1 (TBC1 domain family member 1)
- TCF12 (transcription factor 12)
- TSPAN3 (tetraspanin 3)
- ZWINT (ZW10 interacting kinetochore protein)
